Set: ribavirin-6018
Species: Homo sapiens
Database: Harmonizome dataset CMAP Signatures of Differentially Expressed Genes for Small Molecules
Set type: small molecule perturbation
Association: gene-small molecule associations by differential expression of gene following small molecule perturbation
Measurement: gene expression by microarray

Increased expression (99):
- ABCA1 (ATP binding cassette subfamily A member 1)
- ACTL8 (actin like 8)
- ADAMTS8 (ADAM metallopeptidase with thrombospondin type 1 motif 8)
- ADCK2 (aarF domain containing kinase 2)
- AGER (advanced glycosylation end-product specific receptor)
- ALKBH4 (alkB homolog 4, lysine demethylase)
- APOM (apolipoprotein M)
- APP (amyloid beta precursor protein)
- BAIAP2 (BAR/IMD domain containing adaptor protein 2)
- BIN1 (bridging integrator 1)
- BTG2 (BTG anti-proliferation factor 2)
- CDH8 (cadherin 8)
- CLCF1 (cardiotrophin like cytokine factor 1)
- COL5A2 (collagen type V alpha 2 chain)
- CYBB (cytochrome b-245 beta chain)
- CYP27A1 (cytochrome P450 family 27 subfamily A member 1)
- DCBLD2 (discoidin, CUB and LCCL domain containing 2)
- DMAC2L (distal membrane arm assembly component 2 like)
- DOK4 (docking protein 4)
- EIF2S2 (eukaryotic translation initiation factor 2 subunit beta)
- EMP1 (epithelial membrane protein 1)
- EXPH5 (exophilin 5)
- FADS3 (fatty acid desaturase 3)
- FGFBP1 (fibroblast growth factor binding protein 1)
- G6PC3 (glucose-6-phosphatase catalytic subunit 3)
- GALR2 (galanin receptor 2)
- GAP43 (growth associated protein 43)
- GLIPR1 (GLI pathogenesis related 1)
- GPRC5D (G protein-coupled receptor class C group 5 member D)
- HIF1AN (hypoxia inducible factor 1 subunit alpha inhibitor)
- HIPK3 (homeodomain interacting protein kinase 3)
- HOXC5 (homeobox C5)
- HSPA6 (heat shock protein family A (Hsp70) member 6)
- ICA1 (islet cell autoantigen 1)
- IFNA14 (interferon alpha 14)
- IGF2BP3 (insulin like growth factor 2 mRNA binding protein 3)
- IL1RAPL1 (interleukin 1 receptor accessory protein like 1)
- INHBE (inhibin subunit beta E)
- IRF2BP1 (interferon regulatory factor 2 binding protein 1)
- JRK (Jrk helix-turn-helix protein)
- KAT6B (lysine acetyltransferase 6B)
- KIAA0930 (KIAA0930)
- KLF12 (KLF transcription factor 12)
- KLHL24 (kelch like family member 24)
- KRT17 (keratin 17)
- LARP4B (La ribonucleoprotein 4B)
- LINC03124 (long independently transcribed non-coding RNA 3124)
- LZTS3 (leucine zipper tumor suppressor family member 3)
- MAP1A (microtubule associated protein 1A)
- MAPK8 (mitogen-activated protein kinase 8)
- MTA1 (metastasis associated 1)
- MUC3B (mucin 3B, cell surface associated)
- NEURL1 (neuralized E3 ubiquitin protein ligase 1)
- NR3C1 (nuclear receptor subfamily 3 group C member 1)
- PAX9 (paired box 9)
- PCDH7 (protocadherin 7)
- PCDHB13 (protocadherin beta 13)
- PGAP1 (post-GPI attachment to proteins inositol deacylase 1)
- PHC1 (polyhomeotic homolog 1)
- PIGO (phosphatidylinositol glycan anchor biosynthesis class O)
- PLA2G4C (phospholipase A2 group IVC)
- PODNL1 (podocan like 1)
- PPP2R5B (protein phosphatase 2 regulatory subunit B'beta)
- PRAMEF11 (PRAME family member 11)
- PRR5 (proline rich 5)
- RAB3A (RAB3A, member RAS oncogene family)
- RANBP3 (RAN binding protein 3)
- RECQL5 (RecQ like helicase 5)
- RNF39 (ring finger protein 39)
- RPL10 (ribosomal protein L10)
- SBF1 (SET binding factor 1)
- SCAMP1 (secretory carrier membrane protein 1)
- SDS (serine dehydratase)
- SEC24A (SEC24 homolog A, COPII component)
- SLC17A2 (solute carrier family 17 member 2)
- SLC3A1 (solute carrier family 3 member 1)
- SLC6A8 (solute carrier family 6 member 8)
- STIM1 (stromal interaction molecule 1)
- SUGP1 (SURP and G-patch domain containing 1)
- TAL1 (TAL bHLH transcription factor 1, erythroid differentiation factor)
- TBC1D2 (TBC1 domain family member 2)
- TFF2 (trefoil factor 2)
- TLE4 (TLE family member 4, transcriptional corepressor)
- TM2D1 (TM2 domain containing 1)
- TMEM144 (transmembrane protein 144)
- TRAPPC14 (trafficking protein particle complex subunit 14)
- TREX1 (three prime repair exonuclease 1)
- TRIL (TLR4 interactor with leucine rich repeats)
- TRIM21 (tripartite motif containing 21)
- TRIM5 (tripartite motif containing 5)
- TSC2 (TSC complex subunit 2)
- TUBB1 (tubulin beta 1 class VI)
- VGF (VGF nerve growth factor inducible)
- VPS13B (vacuolar protein sorting 13 homolog B)
- XIAP (X-linked inhibitor of apoptosis)
- ZCCHC24 (zinc finger CCHC-type containing 24)
- ZNF235 (zinc finger protein 235)
- ZNF862 (zinc finger protein 862)
- ZXDB (zinc finger X-linked duplicated B)

Decreased expression (97):
- ACADSB (acyl-CoA dehydrogenase short/branched chain)
- ADAM23 (ADAM metallopeptidase domain 23)
- AGT (angiotensinogen)
- AMH (anti-Mullerian hormone)
- ANKZF1 (ankyrin repeat and zinc finger peptidyl tRNA hydrolase 1)
- ARC (activity regulated cytoskeleton associated protein)
- ARHGDIB (Rho GDP dissociation inhibitor beta)
- BCOR (BCL6 corepressor)
- C6orf47 (chromosome 6 open reading frame 47)
- CAPRIN2 (caprin family member 2)
- CD83 (CD83 molecule)
- CDKN2D (cyclin dependent kinase inhibitor 2D)
- CHRM3 (cholinergic receptor muscarinic 3)
- CIRSR (corepressor of RBPJ and splicing regulator)
- CNR2 (cannabinoid receptor 2)
- CST4 (cystatin S)
- CXCR2 (C-X-C motif chemokine receptor 2)
- CYP2B7P (cytochrome P450 family 2 subfamily B member 7, pseudogene)
- DEAF1 (DEAF1 transcription factor)
- DNAH17 (dynein axonemal heavy chain 17)
- DNMT3A (DNA methyltransferase 3 alpha)
- DOCK1 (dedicator of cytokinesis 1)
- ERCC4 (ERCC excision repair 4, endonuclease catalytic subunit)
- FBXL6 (F-box and leucine rich repeat protein 6)
- FGL1 (fibrinogen like 1)
- FOXN2 (forkhead box N2)
- GABRA2 (gamma-aminobutyric acid type A receptor subunit alpha2)
- GPR27 (G protein-coupled receptor 27)
- GPR3 (G protein-coupled receptor 3)
- GPRASP1 (G protein-coupled receptor associated sorting protein 1)
- GRIP2 (glutamate receptor interacting protein 2)
- H2BC15 (H2B clustered histone 15)
- HLA-DMA (major histocompatibility complex, class II, DM alpha)
- HOXD11 (homeobox D11)
- IDI2-AS1 (IDI2 antisense RNA 1)
- IFI6 (interferon alpha inducible protein 6)
- IFT140 (intraflagellar transport 140)
- IFT22 (intraflagellar transport 22)
- INO80D (INO80 complex subunit D)
- IQSEC2 (IQ motif and Sec7 domain ArfGEF 2)
- KANSL1L (KAT8 regulatory NSL complex subunit 1 like)
- KDM7A (lysine demethylase 7A)
- KRT15 (keratin 15)
- LIG4 (DNA ligase 4)
- LPAR3 (lysophosphatidic acid receptor 3)
- LTC4S (leukotriene C4 synthase)
- MEGF8 (multiple EGF like domains 8)
- METTL2B (methyltransferase 2B, tRNA N3-cytidine)
- MGC12488
- MRPL52 (mitochondrial ribosomal protein L52)
- NDE1 (nudE neurodevelopment protein 1)
- NDUFAF5 (NADH:ubiquinone oxidoreductase complex assembly factor 5)
- NOD1 (nucleotide binding oligomerization domain containing 1)
- NPFFR1 (neuropeptide FF receptor 1)
- OPA3 (outer mitochondrial membrane lipid metabolism regulator OPA3)
- OPRPN (opiorphin prepropeptide)
- OVGP1 (oviductal glycoprotein 1)
- PCDHA5 (protocadherin alpha 5)
- PHLPP1 (PH domain and leucine rich repeat protein phosphatase 1)
- PKD1L1-AS1 (PKD1L1 antisense RNA 1)
- PLAC1 (placenta associated 1)
- PLCB3 (phospholipase C beta 3)
- PMCH (pro-melanin concentrating hormone)
- PPP1R3C (protein phosphatase 1 regulatory subunit 3C)
- PRR4 (proline rich 4)
- PTP4A3 (protein tyrosine phosphatase 4A3)
- RHPN1-AS1 (RHPN1 antisense RNA 1)
- RIMBP2 (RIMS binding protein 2)
- RNASE2 (ribonuclease A family member 2)
- ROBO3 (roundabout guidance receptor 3)
- RPGR (retinitis pigmentosa GTPase regulator)
- SAMD9 (sterile alpha motif domain containing 9)
- SCN1B (sodium voltage-gated channel beta subunit 1)
- SH2D4A (SH2 domain containing 4A)
- SIGLEC15 (sialic acid binding Ig like lectin 15)
- SIX1 (SIX homeobox 1)
- SLC12A9 (solute carrier family 12 member 9)
- SLC25A21 (solute carrier family 25 member 21)
- SMG9 (SMG9 nonsense mediated mRNA decay factor)
- SOX12 (SRY-box transcription factor 12)
- SPEF1 (sperm flagellar and cilia associated 1)
- SPINK5 (serine peptidase inhibitor Kazal type 5)
- SUZ12P1 (SUZ12 pseudogene 1)
- TAGLN3 (transgelin 3)
- TET3 (tet methylcytosine dioxygenase 3)
- TFAP4 (transcription factor AP-4)
- TNRC6B (trinucleotide repeat containing adaptor 6B)
- TUBA3C (tubulin alpha 3c)
- TUBGCP5 (tubulin gamma complex component 5)
- UPK2 (uroplakin 2)
- UPP1 (uridine phosphorylase 1)
- VNN2 (vanin 2)
- ZBTB33 (zinc finger and BTB domain containing 33)
- ZBTB48 (zinc finger and BTB domain containing 48)
- ZNF516 (zinc finger protein 516)
- ZNF606 (zinc finger protein 606)
- ZNF747 (zinc finger protein 747)
